Organism: Mus musculus
Source: Enrichr library HDSigDB Mouse 2021
Set type: gene signatures collected for Huntington's disease research
Resource: https://www.hdinhd.org/

Genes (810):
Suv39h2, Hcn4, Rad54l, Afg2a, Cuzd1, Lrrc37, Efs, H3c15, Foxd2, Ezh2, Zbtb41, Clvs2, Nuf2, Spc25, Chd3, Cenpq, Setbp1, Fnbp1l, Daam1, Kcna5, Dera, Ralgapa2, Dtx3l, Lemd1, Msra,
Lox, Calb2, Lrrcc1, Pcdha9, Dnajc22, Carmil1, Foxg1, Tead2, Top2b, St8sia2, Apaf1, Zfta, Spin4, Pcdha7, Resf1, Cenph, Pdcl2, Igdcc4, Stil, Rpa3, Sdc1, Gli3, Pcdhb17, She, Zfp3,
Eomes, Prkar2b, H3c6, Sumo3, Mat2b, Casp8ap2, Lratd2, Draxin, H3c13, Syt14, Prdm1, F2r, Slco1c1, Usp6nl, Syne2, Fat1, Plekha8, Fam117a, Anln, Dyrk3, Dpysl5, Rif1, Mast4, Podxl, Tmem158,
Mn1, Slain2, Brca1, Srek1ip1, Wdr47, Cntn2, Nrxn3, Stox2, Med9, Cep128, Tfdp2, Cdk5r1, Sirpa, Baz1a, Casp1, Esco2, Fgd4, Pim1, Clspn, Rnf112, Sik1, Diaph1, Ifi44, Robo2, Sh3rf3,
Nfia, Sp3, Rfwd3, Rps26, Serinc5, Slc35g2, Hdc, Ccdc177, Acrv1, Kif24, Chek1, Cldn6, Fbxo5, Rnf168, Asf1b, Sp8, Kmt2a, Gpr39, Dync1i2, Sox1, Lama1, Cdca5, Mims2, Pacsin3, F11r,
Cenpk, Chrna5, Nmt2, Bub1b, Arhgap19, Ccdc71l, Tgif2, Gpr12, B3gnt5, Atp2b4, Sort1, Xkr5, Poglut3, Gcnt2, Cyyr1, Prxl2a, Abca1, Enah, Gabrb2, Tigd3, Bmpr2, Map3k20, Susd1, Cdk2, Mymx,
Mns1, Phip, Mmp7, Smad9, Pbk, St18, Cdk6, Tmem98, Shmt1, Pik3cd, Erbin, Anp32e, Trim36, Abcd2, Gnaq, Msi2, Nkx2-3, Tifa, Pole2, Bmp2k, Btg1, Mboat1, Shcbp1, Gca, Cenpf,
Pdzrn3, Kif3c, Phf20, Cobll1, Katnal1, Cdh8, Pvt1, Gpd2, Hmgn2, Slf1, Dlx6, Kif15, Pdpn, Atp2a3, Grm3, Dsn1, Ggh, Gbp7, Ccsap, Il17rd, Nfib, Eps8l1, Asap1, Abcc9, Fgd6,
Ucp2, Tox3, Mcm4, Slco5a1, Tex101, Cdca2, Smc3, Brip1, Pln, Tmtc3, Lmnb1, Nrep, Nr2f2, Lrr1, Topbp1, H2ac12, Bicd1, Arap2, Rad18, Nags, Diaph3, Stmn2, Cenpv, Rrm2, Sox11,
Tle1, Fabp7, Ptar1, Elavl4, Gins1, Plek, Tlcd4, Ap1s2, Myorg, Sgo1, Septin11, Itga6, Pfn2, Lrrc3, Fsd1l, Vash2, Jade1, Aunip, Plce1, Lrrc61, Smc4, Spag5, Rtn4, Rasd1, Tuba1c,
Rhebl1, Prps1, Clgn, Eri1, Ccne2, Stk24, Islr2, Tmsb15a, Kif23, Rarres2, Ccp110, Scgb3a1, Spmap2l, Tgif1, Ncapg2, Optn, Tjp2, Emx2, Celsr2, Pawr, Adgrv1, Mcm6, E2f1, Lifr, Ttc9,
Plxna2, Rab42, H2bc12, Insm1, Stox1, Kcnh7, Gpr161, Cdo1, Cald1, Hat1, Pclaf, E2f7, Epb41l3, Ccnd2, Cep72, Meis2, Fryl, Pak3, Efr3b, Tbc1d1, Sntb2, Slc1a2, Wdfy2, Tmem65, Rftn1,
Orc1, H2bc15, Cks2, Gpc4, Zc3h12c, Ripor2, Ddias, Ang6, Cdca7, Rpl39l, Tent5b, Dock7, Fzd8, Ifnk, Nmu, Chml, Rmi2, Emx2os, Shisa3, Qser1, Oip5, Ccdc91, Brca2, Glb1l3, Skida1,
Rab3d, Hspa4l, Cenpw, Cenpi, Pbrm1, Epha4, Ptbp3, Dlx1, Gbp2b, Bcar3, Prdm16, Prkcz, Magi3, Abhd3, Ccdc88c, Mtcl3, Cbl, Pou2f1, Knop1, Patj, Gjc1, Bri3bp, Zc3hav1, Taf1a, Adgra3,
Pbx1, Lipg, Pcolce2, Nxt2, Gcnt7, Crlf3, Pold3, Gulp1, Plxnc1, Tnfaip8, Dlx2, Moxd1, Usp18, Pcdha11, Top2a, Maml3, Hdx, Sacs, Pttg1, Cenpu, Zhx1, Vax1, Tipin, Dlx5, Cemip2,
Heg1, Fancd2, Sumo2, Ddb2, Prss33, Mtarc1, Syap1, Srgap2, Cdcp1, Rgs3, Gins4, Spc24, Wdhd1, Hjurp, Plk4, Kbtbd11, Ung, Jpt2, Prl, Tmem131, Rusc1, Tmpo, E2f8, Msmo1, H2bc21,
Vrk1, Cers6, Ncapg, Kremen1, Chn1, Ambn, Foxp4, Casq1, Crhr2, Pi4k2b, Rad51ap1, Uhrf1, Gas1, Pgm2l1, Gan, Haus6, Nr2e1, Mdga1, Chic2, Kcnn4, Pcdhga5, Mpped2, Pola1, Rimkla, Klhdc8a,
Iqgap1, Trim2, Nfil3, Trim13, Grin2b, Slc26a7, Prag1, Iqcb1, Epop, Sel1l3, Rnf19a, Chrdl1, Lrrc3b, Lzts1, Sertad4, Ccdc163, Kif20b, Mtarc2, H2ac21, Lrrn3, Rffl, Exoc5, Tmem131l, Chaf1b, Pitpnc1,
Pcdhga8, Cemip, Ttpa, Fut8, Msh6, Pou3f2, Cenpa, H2bc18, Oas2, Cfi, Jph1, Dpysl3, Coro1c, Nup155, Myo1b, Lgi2, Sall1, Fbln7, Paqr8, Slc10a4, Tmt1b, Kif5c, Exo1, Gjb6, Slc45a3,
Slc12a7, Dna2, Sipa1l1, Xkrx, Dclk1, Cers3, Arrdc4, Pcdha8, Tmem229a, Pdk3, Elovl2, Hunk, Kif11, Casp6, Ticrr, Sppl2a, Timeless, Kalrn, Rmi1, Kif20a, Cks1b, Dbf4, Tmem255b, Nrm, Atp10a,
Arl4c, Rad51, Gramd1c, Cdc6, Mis18a, Bcl6b, Neil3, Acbd7, Itpripl1, Trip13, Ccnb2, Khnyn, Hivep2, Mttp, Psmc3ip, Iqgap2, Ldhal6b, Shb, Prim1, Map1b, Cep170, Mnd1, Elmod2, Acsl3, Hsd17b12,
Srrm4, Serp2, Ddx60, Ropn1, Muc13, Dck, Rtn1, Mzt1, Smpdl3a, Dcx, Cited2, Zbtb20, Dmrta2, Zbtb8a, Rn7sk, Kirrel3, Smc5, Cntln, Cyp7b1, Fam107a, Fam72a, Klf7, Stx7, Oas3, Gpc2,
Parvb, Zfhx3, Bora, Skp2, Hmgb2, Rnf180, Rbpms2, Pds5b, Gmnn, Ndc80, Slc25a18, Pcdha6, Hvcn1, Cdc45, Tm6sf1, Ifih1, Nova2, Bend4, Ncapd2, Rsbn1, Ccdc152, Gas7, Erfe, Cep55, Slc1a3,
Morc4, Dync1i1, Lrrc40, Foxm1, Slc47a1, Kat6b, Tsc22d2, Baz2b, Mbnl3, Cobl, Ccz1, Slc25a30, Mcm2, Tmtc4, Dhfr, Dtl, H2bc14, Nrip1, Scn4b, Arhgef26, Aspm, Fut1, Slc22a13, Eif5a2, Pou3f4,
Nemp2, Mixl1, Elovl6, Polq, Gse1, Abcd3, Zyg11a, Afdn, St8sia4, Slc38a2, Gas2l3, Enc1, Basp1, Slc25a24, Fgf23, Hs3st4, Ppp2r2c, Dek, Lmo7, Dram1, Foxa1, Tet1, Zar1, Gad2, Eif1ax,
Mcm3, Nusap1, Tmtc2, Paics, Slc2a4, Ttk, Rad21, Pls3, Ppp1cb, Pdcd1lg2, Onecut2, Pcdhga12, Stat4, Sp4, Atp10b, Btg3, Rbl1, Ska1, Tiam2, Gxylt1, Sele, Pantr1, Tyms, Psmb9, Synpr,
Pcdhb3, Gsx2, Nek2, Zfhx4, Pcna, Zfp957, Bub1, Pou3f3, Ska3, Ptx3, Retreg1, Cdk5rap2, Rrm1, Smc2, Prkd3, Heca, Shroom3, Sod2, Tmem123, Dsc3, B4galnt1, Ercc6l, Fem1c, Irf5, Slc4a7,
Cd37, Knl1, Arl6ip6, Carhsp1, Paip2, Gcnt1, Kcnj8, Efnb2, Ezr, Dlgap5, E2f2, Loxl4, Tap1, Ccdc88a, Zbtb18, Sncaip, Nrg1, Nedd9, Gins2, Dscc1, Ppp2r3a, Ccna2, Cdca7l, Mms22l, Arhgap11a,
Phtf1, Haspin, Hmgb1, Dclk2, Tvp23a, Galnt12, Aida, Ank2, Usp1, Nedd4l, Arx, Sdk1, Wipi1, Gsta13, Vcam1, Ccdc15, Mcm10, Mgat4c, Prok2, Myo1e, Sox4, Klhl23, Comt, Tigd4, Gnao1,
Wdr76, Bloc1s5, Abcb5, Dpyd, Cthrc1, Ldb2, Cracd, Necab1, Zc2hc1a, Cfap300, Pak1, Arid1b, Acaa2, Pou5f2, Cadm1, Plod2, Actl6a, Stmn1, Dapk2, Usp13, Shtn1, Svbp, Acot12, Uggt1, Slc12a8,
Kctd9, Galp, Rnd3, Soat1, Plk2, Bard1, Pla2g3, Dhrs3, Fgf3, Ckap2l, Sh3bp5, Plekha2, Atad2, Lrrc75a, Mtus1, Ranbp3l, Abracl, Rgs8, Cdk1, Traf5, Mx2, Sp9, Nemp1, Usp37, Cip2a,
Fezf1, H2bc6, Fzd3, Bcl11a, Cdon, Chaf1a, Limd1, Ccl2, Tbc1d31, Hivep1, Depdc1b, Txnrd2, Epha5, Lin52, Alms1, Egfr, Mcub, Wipf3, Prc1, Rnaseh2b, Mpig6b, Afap1, Lnpk, Ptchd1, Bcl11b,
Blm, Peg10, Ar, Alg10, Ccdc112, Nox4, Atp2b3, Cmpk2, Melk, Ccng2

Gene list: Genes Up-Regulated In HD Vs Normal GPCs GSE105041
Study: GSE105041
